Organism: Homo sapiens
Source: Enrichr library LINCS L1000 Chem Pert
Set type: genes differentially expressed after treatment with a drug or compound
Resource: https://clue.io/

Up-regulated or higher (37):
ABHD6 NUPR1 RASGRP2 PPFIBP2 KHSRP FAM120A ACVR1B NOS2 IL6ST DDR1 SIGLEC8 ARSD SPICE1 CBFA2T2 MFNG BET1 DLGAP4 BATF TEX10 SEC63 PMS2P5 CPOX DICER1 DHX38 LHX1
PIP4K2A PRLH PSG3 DSG2 ITCH C2CD2L TCERG1 KIF22 CPNE6 IDH3B TAPBPL CSNK1A1

Down-regulated or lower (13):
ASAP3, ATP6V1A, BABAM2, BCAT1, BID, BLK, CARMIL1, CDKN1A, CHRNG, CLSPN, ERG, IFNA2, ISL1

Set: CPC018 MCF7 24H-apigenin triacetate-10.0
